Gene list: LJP009 HEPG2 24H-BI-2536-0.37
Species: Homo sapiens
Database: Enrichr library LINCS L1000 Chem Pert
Set type: genes differentially expressed after treatment with a drug or compound
Resource: https://clue.io/

Up-regulated or higher (48):
ZFPM2, PAN2, HLA-DRA, H2AC6, SYT1, IGFBP5, SAT1, AKAP8L, IFI44, S100A9, FGFR3, LAMP5, SLC5A6, CSTA, IL6ST, LIMA1, FEZ2, CCR7, ABCC5, CXCL8, XAF1, CNDP2, STMN2, COL4A5, HERC5,
SNHG32, CA12, VCAN, MAN1A1, FABP4, LGALS1, TNIP1, TGFBI, SKIC8, TRIB2, ISG20, RPS11, SNAP25, LEF1, SPINK2, VSNL1, KIF5C, SCG2, CD44, RBP1, TBC1D9, HBE1, OAT

Down-regulated or lower (46):
- ALOX5 (arachidonate 5-lipoxygenase)
- TPM2 (tropomyosin 2)
- ADIRF (adipogenesis regulatory factor)
- OLFML3 (olfactomedin like 3)
- ARMCX2 (armadillo repeat containing X-linked 2)
- LMO4 (LIM domain only 4)
- SFTPA2 (surfactant protein A2)
- MYL9 (myosin light chain 9)
- NLGN4X (neuroligin 4 X-linked)
- DNAJB6 (DnaJ heat shock protein family (Hsp40) member B6)
- TCN1 (transcobalamin 1)
- NDNF (neuron derived neurotrophic factor)
- SCD (stearoyl-CoA desaturase)
- TCIM (transcriptional and immune response regulator)
- TSPYL5 (TSPY like 5)
- TPM1 (tropomyosin 1)
- HPGD (15-hydroxyprostaglandin dehydrogenase)
- IFI27 (interferon alpha inducible protein 27)
- CAV2 (caveolin 2)
- TBCB (tubulin folding cofactor B)
- POSTN (periostin)
- AHNAK2 (AHNAK nucleoprotein 2)
- SLC6A14 (solute carrier family 6 member 14)
- CHI3L1 (chitinase 3 like 1)
- CCNB2 (cyclin B2)
- ZNF165 (zinc finger protein 165)
- GBP2 (guanylate binding protein 2)
- SLC39A8 (solute carrier family 39 member 8)
- FGF2 (fibroblast growth factor 2)
- FDFT1 (farnesyl-diphosphate farnesyltransferase 1)
- FZD7 (frizzled class receptor 7)
- SFTPB (surfactant protein B)
- ZMYM2 (zinc finger MYM-type containing 2)
- PSENEN (presenilin enhancer, gamma-secretase subunit)
- VDAC1 (voltage dependent anion channel 1)
- CXCL12 (C-X-C motif chemokine ligand 12)
- NDUFA3 (NADH:ubiquinone oxidoreductase subunit A3)
- PLSCR4 (phospholipid scramblase 4)
- CYP4B1 (cytochrome P450 family 4 subfamily B member 1)
- TM9SF3 (transmembrane 9 superfamily member 3)
- CFH (complement factor H)
- PON3 (paraoxonase 3)
- CDC50B (cell division cycle 50 P4-ATPase accessory subunit B)
- HMGCS2 (3-hydroxy-3-methylglutaryl-CoA synthase 2)
- SERPINA1 (serpin family A member 1)
- SULF1 (sulfatase 1)
